Organism: Homo sapiens
Source: Harmonizome dataset Carcinogenome Chemical Perturbation Carcinogenicity Signatures
Set type: small molecule perturbation
Association: gene-small molecule perturbation associations by differential expression of gene following small molecule perturbation
Measurement: gene expression by L1000 assay

Increased expression (20):
MYLK, NUDT9, GPER1, PPARG, RRS1, CBR3, NOTCH1, MAMLD1, CYCS, HLA-DMA, PRR15L, PEX11A, MINDY1, HLA-DRA, TIAM1, VGLL4, CS, USP13, MRPL15, CAPN6

Decreased expression (20):
- PCNA (proliferating cell nuclear antigen)
- CASP7 (caspase 7)
- DNM1L (dynamin 1L)
- MAP7 (microtubule associated protein 7)
- PPP2R5E (protein phosphatase 2 regulatory subunit B'epsilon)
- TRIB3 (tribbles pseudokinase 3)
- SMNDC1 (survival motor neuron domain containing 1)
- SLC7A5 (solute carrier family 7 member 5)
- SLC35F2 (solute carrier family 35 member F2)
- MRPS2 (mitochondrial ribosomal protein S2)
- TXNDC9 (thioredoxin domain containing 9)
- TLR4 (toll like receptor 4)
- HMGCS1 (3-hydroxy-3-methylglutaryl-CoA synthase 1)
- NT5DC2 (5'-nucleotidase domain containing 2)
- TLCD3A (TLC domain containing 3A)
- ZW10 (zw10 kinetochore protein)
- CCNB2 (cyclin B2)
- SOWAHC (sosondowah ankyrin repeat domain family member C)
- ZNF586 (zinc finger protein 586)
- CRK (CRK proto-oncogene, adaptor protein)

Gene set: CRCGN013_HEPG2_24H:C05
4-nitroanthranilic acid 2.54 um perturbation at 24 h in HEPG2 (Carcinogenome)
